Organism: Mus musculus
Source: Enrichr library Gene Perturbations from GEO
Set type: genes differentially expressed after knockdown, knockout, mutation or overexpression of the named gene
Resource: http://www.ncbi.nlm.nih.gov/geo/

Up-regulated or higher (325):
2700079J08Rik, 2900097C17RIK, 6820431F20Rik, A330033J07Rik, Abcd2, Acaca, Actb, Adar, Adcyap1r1, Add2, Adora2a, Agt, Ahi1, AI594671, Akt3, Alox8, Alyref2, Ank3, Ankhd1, Anp32a, Apbb2, Aqp4, Arf5, Arglu1, Arnt2,
Asb5, Atcay, Atp1b2, Atp8a1, Atrn, Atxn7l3b, B3galt1, B3galt5, B4galt5, Bcas3, Bcl11b, Borcs7, Brap, Brox, Btbd3, C79562, Cacna1e, Cacnb2, Cacng7, Cadm1, Calcr, Caln1, Camk1d, Camk2a, Carf,
Carhsp1, Cbr3, Cd4, Cd83, Cdh13, Cds2, Cfap95, Cfap97, Cftr, Chd4, Chrm4, Chrnb2, Chst11, Cirbp, Clasp1, Clcn6, Cldn23, Clec4a2, CML3, Cnr1, Cntnap2, Crabp1, Cradd, Csde1, Csnk2a1,
Ctcf, Cwc27, Cwf19l1, Cyb5b, Cygb, D8Ertd67e, Dbp, Ddc, Defa24, Dgcr8, Dhx36, Dlg2, Dlg4, Dlx5, Dlx6, Dnajc18, Dock1, Dpf1, Dpysl2, Dstyk, Eif4g1, Epas1, Epha4, Epm2aip1, Ern2,
Eva1a, Evi5, Exoc8, F13a1, F2r, Fzd1, Gabra2, Gabra3, Gabrb1, Gabrb3, Gad2, Gbx2, Gcc2, Gem, Gfra1, Glg1, Gm14325, Gm2223, Gm3579, Gna11, Gnaq, Gpd2, Gpr137b, Gpr137b-ps, Gpr83,
Gpx7, Grb10, Grik2, Gsk3b, Gtf2a1, Gucy1a1, Hipk1, Hmgb2, Hsf2, Ido1, Ids, Ifit2, Ift38, Il1rl2, Ilf3, Impact, Ip6k1, Iqgap2, Isl1, Isoc1, Itih3, Jph1, Kazn, Kcnab2, Kcnip3,
Keap1, Kif3a, Kif5a, Kif5b, Kif5c, Klf15, Klf9, Klhl13, Klhl24, Klra8, Lats1, Lgals8, Lhx6, Lhx8, LOC100047957, LOC100135765, LOC676708, Lrig1, Lrp4, Lrrc8a, Lrrtm2, Lsm12, Madd, Mageh1, Magi3,
Map1b, Map2, Mapt, Mbtps1, Mchr1, Med14, Mettl5, Mgat3, Mgll, Mib1, Mob1a, Mras, Mre11a, Mrpl16, Mrps28, Mtmr2, Mturn, Muc17, Mvp, Myt1l, Naaa, Ncs1, Nebl, Net1, Npy2r,
Nr1d2, Nrip3, Nsd1, Ntrk2, Nts, Ofd1, Opa1, Pafah1b3, Paip1, Pam, Pard3, Pbx3, Pde10a, Pdpk1, Peak1, Phactr1, Plaat1, Plce1, Pls1, Pmm2, Ppp3r1, Ppp6r2, Prkar2a, Prkcb, Ptges3,
Ptpn11, Ptprs, Rab23, Rab31, Rab5b, Raly, Rasgrf2, Rasgrp1, Rasgrp2, Rbfox2, Rbfox3, Rbm3, Rbmx2, Repin1, Resp18, Ripk3, Rlim, Ro60, Robo1, Rora, Rragd, Rtl8c, Runx1t1, S100a9, Saa2,
Scn8a, Scn9a, Scrt1, Sdad1, Sdc4, Septin3, Sfrp2, Sfswap, Sgce, Sgk1, Sh3bgrl2, Slc15a3, Rfc1, Slc29a1, Slc2a3, Slc39a3, Slc47a1, Slc6a6, Slc8a3, Slc9a8, Slmap, Smad3, Smad5, Smpd3, Snrpd3,
Snw1, Sorbs1, Sorl1, Sp4, Spam1, Spata13, Spin1, Sptb, Srgap2, Srpk2, St3gal1, Stk4, Sult1a1, Supt16, Syn2, Syt1, Syt10, Syt11, Tacr3, Tcfl5, Tef, Tenm4, Timp3, Tipin, Tmcc3,
Tmem106b, Tmem140, Tnnt2, Tom1l2, Tpr, Trappc13, Trim2, Tsc22d3, Ttc3, Ttpa, Tubb2a-ps2, Twf1, Ube2g2, Ube2k, Ubr2, Usp3, Usp36, Wipi2, Xiap, Ythdf2, Zbtb7a, Zfp119a, Zfp60, Zfp930, Zfp955b

Down-regulated or lower (275):
Enpp2, Sulf2, Rasl10a, Dusp6, Adamtsl4, Adgrb1, Folr1, Sik1, Rai2, Arhgef5, Rspo2, Efna4, Atg16l1, Chrd, Adm, Cxcr3, Tnfrsf25, Slc16a8, Rdh5, Peg10, Col4a2, Krt18, Slc60a1, Dnajb5, Sdf2l1,
Fap, Phf12, Nbl1, Dnah11, Satb2, Tnnc1, Fam43a, Trpc6, Higd1c, Pstpip1, Cdcp1, Popdc3, Adamts1, Sostdc1, Calml4, Fhl2, Mapk11, Ecrg4, Pcsk1, Maml2, H2-T11-ps, Myl4, Ca10, Hbb-b2, Stk40,
Banp, Sema7a, Tead2, Pip5k1b, Gh, Camk1, Prss23, Midn, Ptpn23, Ckap2, Notch1, Nptx2, Mia, Glrb, Afm, Dgkz, Nr4a1, Adam8, Gm12669, Hkdc1, Adcy6, C1ql3, Cnih3, Mapk12, Klf4,
Plekhh1, Rtn4r, Bhlhe22, Dkkl1, Matn2, Slc26a4, Polr3gl, Fam131a, Bmal1, Ace, Bbln, Cldn11, Itgam, Stat4, Maz, Ptgis, Hspa1b, Hsd3b3, Clstn2, Bcl9, Hba-a2, Ovol2, Arc, Sidt1, Etv5,
Myo19, Fosb, Epop, Dhrs3, Arhgap39, Nr2f1, Celsr3, Septin9, Krtap5-2, Cldn2, Sobp, Zfp36l1, Vip, Hspa5, Cdsn, Cadps2, Fxyd7, Mdfic, Ccn2, Ccnk, Tjp3, Ptpru, Npr1, Mest, Nxph3,
Mrgpra3, Anxa9, Slc30a3, Larp1b, Sel1l3, Polr1b, Mpst, Dock6, Cacna1g, Nhsl1, Hspa1a, Pcolce, Slc7a8, Tbr1, Tra2a, Slc4a5, Dact1, Khdrbs3, Dusp14, Frzb, Gadd45a, Ugt8a, Trim59, Serpinh1, Taar1,
Kl, Pdgfb, Rnu7, Hivep1, Bdnf, Abca7, Plekho1, Avp, Gm2606, Cldn5, Dlk2, Mlf1, Egr4, Kcne2, Sstr2, Lingo1, Cdkn1c, Hsd17b13, Tmem63b, Prkcd, Tspan13, F5, Kcnmb4, Schip1, Ccn3,
Ca4, Nr4a2, Smoc2, Usp29, Zfp598, Krt12, Tent5c, Gpr31b, Col9a3, Aatk, Arhgef1, Stx1a, R3hdm1, Rhpn1, Blnk, Klf2, Cfp, Myh9, Nptx1, Steap1, Unc13a, Zdhhc9, Tmem98, Il12a, Cabp1,
Col6a3, Abcc9, Prss12, Fos, Gpc4, Alas2, Egr1, Fbrs, Ybx2, Srpk1, Ca12, Inha, Kdr, Hbb-b1, Prss35, Ptgs2, Tm6sf2, Npm3-ps1, Neurod6, Mcpt2, Ier2, Lbp, Psg16, Lgr5, Tmem132a,
Fa2h, Gpatch8, Junb, Leng8, Per1, Nrbp2, Aqp1, Ttr, Mbl2, 1700102P08Rik, Col4a1, Tle2, Stac2, Tmod4, Slc16a4, Egln3, Cplx3, Dcpp2, Otx2, Necab3, Wnk2, Zic1, Trim6, Cdr2, Nav2,
Cck, Phlda1, Mical2, Olfm1, Erdr1x, Anxa11, Vwf, Zbtb18, Egr2, Atp6v1c2, Cd34, Pvalb, Ablim1, Adam19, Igfbp2, Per2, A630072M18Rik, B4galt7, Sell, Slc4a2, Catsperz, Arhgap8, Srrm2, Boll, Dcaf12

Gene set: Ache AChE-R over-expressor mutation mouse GSE31458 sample 2432
Study: GSE31458
